Gene list: Regulation Of Intrinsic Membrane Properties And Excitability Of Cortical Pyramidal Neurons CHDI113
Species: Mus musculus
Database: Enrichr library HDSigDB Mouse 2021
Set type: gene signatures collected for Huntington's disease research
Resource: https://www.hdinhd.org/

Genes (99):
- Prkd2 (protein kinase D2)
- Plcg1 (phospholipase C, gamma 1)
- Gng5 (G protein subunit gamma 5)
- Prkaca (protein kinase, cAMP dependent, catalytic, alpha)
- Gngt1 (guanine nucleotide binding protein (G protein), gamma transducing activity polypeptide 1)
- Adcy3 (adenylate cyclase 3)
- Calm1 (calmodulin 1)
- Calm2 (calmodulin 2)
- Adra2a (adrenergic receptor, alpha 2a)
- Gnai2 (G protein subunit alpha i2)
- Adora1 (adenosine A1 receptor)
- Gnb2 (guanine nucleotide binding protein (G protein), beta 2)
- Gng7 (guanine nucleotide binding protein (G protein), gamma 7)
- Bdnf (brain derived neurotrophic factor)
- Prkch (protein kinase C, eta)
- Adcy6 (adenylate cyclase 6)
- Cacna1d (calcium channel, voltage-dependent, L type, alpha 1D subunit)
- Prkd1 (protein kinase D1)
- Prkcq (protein kinase C, theta)
- Kcnn2 (potassium intermediate/small conductance calcium-activated channel, subfamily N, member 2)
- Adcy1 (adenylate cyclase 1)
- Hcn1 (hyperpolarization activated cyclic nucleotide gated potassium channel 1)
- Gng10 (guanine nucleotide binding protein (G protein), gamma 10)
- Itpr3 (inositol 1,4,5-triphosphate receptor 3)
- Prkd3 (protein kinase D3)
- Ncald (neurocalcin delta)
- Chrm1 (cholinergic receptor, muscarinic 1, CNS)
- Prkar2a (protein kinase, cAMP dependent regulatory, type II alpha)
- Gnai1 (G protein subunit alpha i1)
- Gnaq (guanine nucleotide binding protein, alpha q polypeptide)
- Adcy4 (adenylate cyclase 4)
- Prkci (protein kinase C, iota)
- Gng13 (guanine nucleotide binding protein (G protein), gamma 13)
- Drd2 (dopamine receptor D2)
- Gnai3 (G protein subunit alpha i3)
- Prkcz (protein kinase C, zeta)
- Prkcg (protein kinase C, gamma)
- Cacna1b (calcium channel, voltage-dependent, N type, alpha 1B subunit)
- Gng2 (guanine nucleotide binding protein (G protein), gamma 2)
- Scn11a (sodium channel, voltage-gated, type XI, alpha)
- Prkcd (protein kinase C, delta)
- Gnb3 (guanine nucleotide binding protein (G protein), beta 3)
- Plcb1 (phospholipase C, beta 1)
- Htr2c (5-hydroxytryptamine (serotonin) receptor 2C)
- Prkar1a (protein kinase, cAMP dependent regulatory, type I, alpha)
- Prkar1b (protein kinase, cAMP dependent regulatory, type I beta)
- Scn8a (sodium channel, voltage-gated, type VIII, alpha)
- Prkar2b (protein kinase, cAMP dependent regulatory, type II beta)
- Chrm3 (cholinergic receptor, muscarinic 3, cardiac)
- Ppp3ca (protein phosphatase 3, catalytic subunit, alpha isoform)
- Gng4 (guanine nucleotide binding protein (G protein), gamma 4)
- Kcna2 (potassium voltage-gated channel, shaker-related subfamily, member 2)
- Adcy9 (adenylate cyclase 9)
- Htr2a (5-hydroxytryptamine (serotonin) receptor 2A)
- Scn2a (sodium channel, voltage-gated, type II, alpha)
- Cacna1c (calcium channel, voltage-dependent, L type, alpha 1C subunit)
- Kcnj12 (potassium inwardly-rectifying channel, subfamily J, member 12)
- Itpr2 (inositol 1,4,5-triphosphate receptor 2)
- Kcnn1 (potassium intermediate/small conductance calcium-activated channel, subfamily N, member 1)
- Gnao1 (guanine nucleotide binding protein, alpha O)
- Gnb4 (guanine nucleotide binding protein (G protein), beta 4)
- Kcnj3 (potassium inwardly-rectifying channel, subfamily J, member 3)
- Adcy5 (adenylate cyclase 5)
- Itpr1 (inositol 1,4,5-trisphosphate receptor 1)
- Trpc4 (transient receptor potential cation channel, subfamily C, member 4)
- Ppp3cb (protein phosphatase 3, catalytic subunit, beta isoform)
- Kcnj5 (potassium inwardly-rectifying channel, subfamily J, member 5)
- Adcy8 (adenylate cyclase 8)
- Prkca (protein kinase C, alpha)
- Drd1 (dopamine receptor D1)
- Grm1 (glutamate receptor, metabotropic 1)
- Gng3 (guanine nucleotide binding protein (G protein), gamma 3)
- Prkacb (protein kinase, cAMP dependent, catalytic, beta)
- Gnb5 (guanine nucleotide binding protein (G protein), beta 5)
- Hpca (hippocalcin)
- Kcnj6 (potassium inwardly-rectifying channel, subfamily J, member 6)
- Gng11 (guanine nucleotide binding protein (G protein), gamma 11)
- Calm3 (calmodulin 3)
- Kcnq2 (potassium voltage-gated channel, subfamily Q, member 2)
- Adcy7 (adenylate cyclase 7)
- Gnaz (guanine nucleotide binding protein, alpha z subunit)
- Htr1a (5-hydroxytryptamine (serotonin) receptor 1A)
- Ppp3cc (protein phosphatase 3, catalytic subunit, gamma isoform)
- Scn1a (sodium channel, voltage-gated, type I, alpha)
- Prkcb (protein kinase C, beta)
- Adcy2 (adenylate cyclase 2)
- Gna11 (guanine nucleotide binding protein, alpha 11)
- Gnas (GNAS complex locus)
- Kcnma1 (potassium large conductance calcium-activated channel, subfamily M, alpha member 1)
- Gngt2 (guanine nucleotide binding protein (G protein), gamma transducing activity polypeptide 2)
- Gng8 (guanine nucleotide binding protein (G protein), gamma 8)
- Kcnq3 (potassium voltage-gated channel, subfamily Q, member 3)
- Gnb1 (guanine nucleotide binding protein (G protein), beta 1)
- Kcnj9 (potassium inwardly-rectifying channel, subfamily J, member 9)
- Grm5 (glutamate receptor, metabotropic 5)
- Gng12 (guanine nucleotide binding protein (G protein), gamma 12)
- Trpc5 (transient receptor potential cation channel, subfamily C, member 5)
- Ntrk2 (neurotrophic tyrosine kinase, receptor, type 2)
- Prkce (protein kinase C, epsilon)
